LJP006 HEPG2 24H-WYE-125132-10
Homo sapiens, Enrichr library LINCS L1000 Chem Pert

Set type: genes differentially expressed after treatment with a drug or compound
Resource: https://clue.io/

Up-regulated or higher (76):
ITPR3 DUSP10 CCN2 ZNF91 ABCC3 RIOK3 RBP4 BNIP3L SPTBN1 BIK TWIST1 LTBP3 MAFF TMEM63A MGLL AGTR1 IGFBP1 RNASE1 H2AC6 INPP1 BBX CLEC2B TM4SF1 LRRFIP1 LGALS8
FHL2 SPP1 MAST4 POLR1D DUSP6 FBN1 CEACAM6 TFPI GOLGA8A TBC1D8 NOS3 LAMB3 SLC67A1 AKR1C3 CYTH1 NR4A2 GUSBP3 CST3 ERG KRT7 LAMC2 CAMK2N1 LPIN1 ERBB3 DAB2
KLHL21 DST TPP1 GAB2 TGFBR2 SERINC3 CD55 NPIPB3 TNFAIP2 SYNJ2 DDX17 LOC100272216 ATP8B1 HBP1 ZBTB38 TRIB1 SMAD3 EIF4B SQSTM1 ETV5 MVP CTDSP2 ANXA3 LCN2 SPON2
S100P

Down-regulated or lower (165):
ACAT2, ASF1B, ASPM, ATAD2, AURKA, BEX1, BIRC5, BRCA1, BUB1, CA12, CA2, CCL5, CCNA2, CCNB2, CD24, CDC20, CDC25A, CDC6, CDCA3, CDCA4, CDH1, CDK1, CDKN3, CENPA, CENPF,
CENPU, CEP15, CEP55, CETN2, CHEK2, CKB, CKS1B, COL1A1, COL1A2, COL3A1, CSRP2, CSTA, CXCL10, DBF4, DBI, DDIT4, DHCR7, DHFR, DLGAP5, DNMT3B, DSCC1, DTL, E2F8, EBP, EMP2,
ESPL1, EZH2, FABP5, FABP7, FANCG, FANCI, FEN1, FGFR2, FOXM1, GALNT3, GBP1, GGH, GINS1, GINS2, GJA1, GPM6B, GTSE1, H2AX, H2AZ1, HMGB2, HMGB3, HMGCR, HMGCS1, HMGN2, HMMR,
HPGD, IDI1, IGFBP5, KCNJ16, KIF11, KIF15, KIF18B, KIF20A, KIF4A, KPNA2, LIG1, LMNB1, LUM, MAD2L1, MCAM, MCM10, MCM2, MCM4, MCM5, MCM6, MELK, MKI67, MREG, MSMO1, MYBL1,
MYBL2, MYCBP, NCAM1, NCAPG2, NCAPH, NEIL3, NEK2, NUDT1, NUSAP1, ODC1, OIP5, PBK, PCLAF, PCP4, PEA15, PHGDH, PLAAT4, PLK1, PLK4, POLE2, POLR2I, PPP1R3C, PRC1, PSMB9, PTTG1,
RACGAP1, RAD51, RAD51AP1, RFC3, RFC4, RFC5, RMI1, RNASEH2A, RRM1, RRM2, RTN1, S100A10, S100A8, SCD, SKP2, SMAD1, SMC2, SMC4, SORD, SPINK5, SQLE, TK1, TMEM158, TMEM97, TMPO,
TMSB15A, TOP2A, TPX2, TRIP13, TRMT5, TUBB2A, TUBB4B, TYMS, UBE2C, UBE2S, UCP2, UNG, VRK1, YKT6, ZWINT
